# Tucidinostat_HS-578T

Organism: Homo sapiens
Source: Harmonizome dataset Tahoe Therapeutics Tahoe 100M Perturbation Atlas
Set type: drug perturbation
Association: gene-drug perturbation associations by differential expression of gene following drug perturbation
Measurement: gene expression by RNA-seq

Tucidinostat perturbation in HS-578T cell line (Tahoe Therapeutics)

Increased expression (100):
- COL6A3 (collagen type VI alpha 3 chain)
- IGFBP3 (insulin like growth factor binding protein 3)
- CXCL8 (C-X-C motif chemokine ligand 8)
- COL1A2 (collagen type I alpha 2 chain)
- SPARC (secreted protein acidic and cysteine rich)
- FN1 (fibronectin 1)
- ITGA5 (integrin subunit alpha 5)
- ITGA2 (integrin subunit alpha 2)
- SDC2 (syndecan 2)
- VIM (vimentin)
- STC1 (stanniocalcin 1)
- MAP4K4 (mitogen-activated protein kinase kinase kinase kinase 4)
- ATP13A3 (ATPase 13A3)
- TGFBI (transforming growth factor beta induced)
- IL6 (interleukin 6)
- TPM4 (tropomyosin 4)
- SLC4A7 (solute carrier family 4 member 7)
- HAS2 (hyaluronan synthase 2)
- VCAN (versican)
- UGCG (UDP-glucose ceramide glucosyltransferase)
- ELL2 (elongation factor for RNA polymerase II 2)
- IGFBP7 (insulin like growth factor binding protein 7)
- OSMR (oncostatin M receptor)
- SERPINE1 (serpin family E member 1)
- SLC7A2 (solute carrier family 7 member 2)
- NKAIN3 (sodium/potassium transporting ATPase interacting 3)
- LIMS1 (LIM zinc finger domain containing 1)
- BHLHE40 (basic helix-loop-helix family member e40)
- TMEM158 (transmembrane protein 158)
- PALM2AKAP2 (PALM2 and AKAP2 fusion)
- MMP3 (matrix metallopeptidase 3)
- ST3GAL1 (ST3 beta-galactoside alpha-2,3-sialyltransferase 1)
- PRRX1 (paired related homeobox 1)
- FTH1 (ferritin heavy chain 1)
- ITGB3 (integrin subunit beta 3)
- YWHAQ (tyrosine 3-monooxygenase/tryptophan 5-monooxygenase activation protein theta)
- CLMP (CXADR like cell adhesion molecule)
- VEGFA (vascular endothelial growth factor A)
- CD44 (CD44 molecule (IN blood group))
- NFKBIZ (NFKB inhibitor zeta)
- AXL (AXL receptor tyrosine kinase)
- NR3C1 (nuclear receptor subfamily 3 group C member 1)
- SVIL (supervillin)
- DUSP6 (dual specificity phosphatase 6)
- LTBP1 (latent transforming growth factor beta binding protein 1)
- UACA (uveal autoantigen with coiled-coil domains and ankyrin repeats)
- NOTCH2 (notch receptor 2)
- NRP1 (neuropilin 1)
- HYCC1 (hyccin PI4KA lipid kinase complex subunit 1)
- KLF7 (KLF transcription factor 7)
- SRRM2 (serine/arginine repetitive matrix 2)
- HMGA2 (high mobility group AT-hook 2)
- PHLDA1 (pleckstrin homology like domain family A member 1)
- HIPK2 (homeodomain interacting protein kinase 2)
- MYO1B (myosin IB)
- HLA-A (major histocompatibility complex, class I, A)
- CSDE1 (cold shock domain containing E1)
- MYO10 (myosin X)
- ANKH (ANKH inorganic pyrophosphate transport regulator)
- EEF1A1 (eukaryotic translation elongation factor 1 alpha 1)
- POSTN (periostin)
- ERRFI1 (ERBB receptor feedback inhibitor 1)
- TMEM165 (transmembrane protein 165)
- MAP3K5 (mitogen-activated protein kinase kinase kinase 5)
- JAG1 (jagged canonical Notch ligand 1)
- CREB3L2 (cAMP responsive element binding protein 3 like 2)
- VEGFC (vascular endothelial growth factor C)
- COL3A1 (collagen type III alpha 1 chain)
- LAMB1 (laminin subunit beta 1)
- FAT1 (FAT atypical cadherin 1)
- HLTF (helicase like transcription factor)
- IL1R1 (interleukin 1 receptor type 1)
- NFE2L1 (NFE2 like bZIP transcription factor 1)
- VPS13C (vacuolar protein sorting 13 homolog C)
- CD59 (CD59 molecule (CD59 blood group))
- HIPK1 (homeodomain interacting protein kinase 1)
- CCND1 (cyclin D1)
- ZNF385D (zinc finger protein 385D)
- FRMD6 (FERM domain containing 6)
- PTGS2 (prostaglandin-endoperoxide synthase 2)
- SFTPA2 (surfactant protein A2)
- CRISPLD2 (cysteine rich secretory protein LCCL domain containing 2)
- PRICKLE2 (prickle planar cell polarity protein 2)
- RYBP (RING1 and YY1 binding protein)
- ZBTB38 (zinc finger and BTB domain containing 38)
- ESYT2 (extended synaptotagmin 2)
- SLC5A3 (solute carrier family 5 member 3)
- PID1 (phosphotyrosine interaction domain containing 1)
- MCC (MCC regulator of Wnt signaling pathway)
- AMPD3 (adenosine monophosphate deaminase 3)
- COL7A1 (collagen type VII alpha 1 chain)
- TPM3 (tropomyosin 3)
- TBL1XR1 (TBL1X/Y related 1)
- WDFY2 (WD repeat and FYVE domain containing 2)
- GFPT2 (glutamine--fructose-6-phosphate transaminase 2)
- MYADM (myeloid associated differentiation marker)
- SH3KBP1 (SH3 domain containing kinase binding protein 1)
- PLA2R1 (phospholipase A2 receptor 1)
- TGFBR2 (transforming growth factor beta receptor 2)
- SKIL (SKI like proto-oncogene)

Decreased expression (100):
CDH13 TRIO KCNMA1 EXT1 HSPA5 GBE1 MT2A RBMS3 CADM1 PRELID2 NDRG1 PSD3 GAPDH TMSB10 SPOCK1 ZBTB20 COL5A1 MAGI2 SMYD3 PDE10A SUPT3H ACTG1 CAMTA1 ADAMTS6 AGAP1
DLG1 SEMA5A NALF1 BBX GOLGB1 UBR5 IARS1 FNDC3B SQSTM1 ROBO1 ASPH EGFR CLIC4 CANX FTL PLOD2 ZFAND3 GOLGA4 MT1X RRBP1 PARP14 ALCAM FBN1 COG5 RNF220
ZSWIM6 KDM4B TBC1D22A UBE2E2 IER3 MAP4 PPP3CC SPDYA PDE4D BNIP3L HDAC9 GFPT1 DST LPP HNRNPA2B1 RAB2A ITPR2 PDLIM5 VPS13B ANKRD11 BNC2 RPL35A GNB1 CDK13 TIMP1
ARF4 LOXL2 SLC24A3 EXOC4 RIGI ZCCHC7 WSB1 FRMD4A SMC4 RPS8 NAV2 RAD21 EPHB1 PLEC AKAP9 SENP5 VCL RPS19 MON2 GARS1 SLC8A1 CMIP CENPF MTDH PABPC1
